PITHD1
Homo sapiens, CM4AI KOLF21J CRISPRi Gene Perturbation Atlas, Harmonizome

Up-regulated genes (235):
PDSS1, BID, RP1, PF4V1, NSD3, SVOP, CRYGA, AOC3, KCNC2, TEKT5, ST18, ZBTB17, LOC124902436, NFIX, NLRP9, SPMAP2L, SP140, RTL9, KLK15, PCDH12, PTH1R, TEX46, ACVRL1, ZNF467, ACSS1,
CIROP, STOML1, SHISA8, NAA15, PTPN22, CD86, ZNF492, PRSS21, TMEM86A, BATF, TREH, MIGA2, PDCD1, ATP5MC3, SLC4A1, RBM12B, RSPH14, NASP, CST7, HGD, VPS33A, TMEM127, NOTCH2NLR, TCEANC, HAO2,
CLEC6A, NDRG1, TMEM184A, MLPH, DPPA5, CIST1, FAM107A, OOSP1, FAM181B, APOBEC1, LGALS9, TEX38, EXD1, IL17RC, CPHXL, PLLP, SPRN, ZPBP, CELF4, CCL5, GCNT3, EPHA5, GPR142, ADRA2A, COQ10B,
RHCG, GJB3, CARD9, PAQR6, PFN4, LILRB3, FAM167A, MYMX, CNTFR, SCNN1G, PYDC1, STK38, CCL25, RGS16, PIP4K2A, ATP13A4, INHBC, CD5, SLC6A4, RHOJ, PNOC, BSND, OCSTAMP, CD52, CD79A,
LTB, OVOL3, DNAI4, RAG1, NUDT21, NHSL3, GIPC3, SLC22A8, DCLK2, SLC7A4, DRC8, SLFN12L, ALDOB, ENPP6, LRRTM4, MTERF3, ATP10B, BFSP2, TARBP2, LANCL3, PPAT, KCNK4, CTXND1, LGALS12, AMN,
GCSAM, SFRP4, CD247, GOLGA8R, OPRK1, LCN1, AIPL1, PTPRT, TAL2, NMBR, CGB7, AANAT, VPS9D1, SP100, HLA-DOB, IL16, PTPRB, SPHK1, TM4SF19, MITD1, CPLANE2, ASB12, ELF4, PRR22, TMC8,
ING5, ADAM10, UTS2B, TFAP2A, CST1, GNRH2, SPAAR, ARHGEF38, LST1, SAMD5, MZB1, MYMK, ERVV-1, APBB1IP, CATSPER1, OR9H1, LRRC61, POTEJ, FAM216B, TPK1, ST6GALNAC2, COLEC10, PRRT4, RGN, LGSN,
IBA57, AURKB, GPR85, ATP1A4, RBMXL1, SHD, S100A2, LY6S, LY6L, VAV1, NPC1L1, MORN5, PCDHGB5, TMEM51, POU3F2, BTBD16, SMPD3, FAM43B, TMCO6, C8orf90, BRINP3, NT5C1B, DCST2, RASGRF1, INSM1,
EVPL, COL9A3, DMP1, C19orf67, TIMM22, LINGO2, CD27, OR8A1, PNLIPRP1, S100A11, HRG, SLCO1C1, HEG1, TICAM1, ALOXE3, KCNJ5, CCDC92, KRTAP5-9, ADCY4, CRYBB3, APOBEC3G, GYS1, PDCD5, OAF, SELP,
NRG1, TLDC2, CHRNB3, ECM1, MTRFR, MAGEB1, WFDC8, GOLGA8J, SLC11A1, LRRC73
